# CPC004 VCAP 6H-duloxetine hydrochloride-10.0

Organism: Homo sapiens
Source: Enrichr library LINCS L1000 Chem Pert
Set type: genes differentially expressed after treatment with a drug or compound
Resource: https://clue.io/

Up-regulated or higher (34):
CRYZ PAX8 CENPN GNRHR C6orf47 AKAP13 IFT81 ZNF862 MACF1 CEP97 APOE HRH3 CSH1 GCAT AMDHD2 CACYBP AVIL ZNF821 APOD BRCA2 CCL5 AMZ2 CD84 ASGR2 RAB27A
EHMT1 NOTCH1 PTK2B DSG2 CRCT1 ASH1L APOC4 HNF4A NAXD

Down-regulated or lower (17):
- APMAP (adipocyte plasma membrane associated protein)
- ATP2B1 (ATPase plasma membrane Ca2+ transporting 1)
- BBIP1 (BBSome interacting protein 1)
- BEX4 (brain expressed X-linked 4)
- BRD3OS (BRD3 opposite strand)
- COPS8 (COP9 signalosome subunit 8)
- CYP51A1 (cytochrome P450 family 51 subfamily A member 1)
- DKK3 (dickkopf Wnt signaling pathway inhibitor 3)
- DTNA (dystrobrevin alpha)
- HOXB8 (homeobox B8)
- IGHM (immunoglobulin heavy constant mu)
- LHFPL6 (LHFPL tetraspan subfamily member 6)
- LOC220594
- LSM14A (LSM14A mRNA processing body assembly factor)
- MARS1 (methionyl-tRNA synthetase 1)
- NPY (neuropeptide Y)
- TNFAIP8 (TNF alpha induced protein 8)
